Organism: Homo sapiens
Source: Enrichr library LINCS L1000 Chem Pert
Set type: genes differentially expressed after treatment with a drug or compound
Resource: https://clue.io/

Up-regulated or higher (129):
AAMDC, P4HTM, DNAJB2, CDK19, POLR1D, PLXNC1, MAGED2, EVI2B, CARS1, RNF103, SEZ6L2, TPP1, IRS2, NDRG1, MARCHF8, SELENOP, FBN1, RNF167, SNHG32, RAB13, APLP2, EVI2A, PAN2, LAMP2, HSD17B11,
EIF4B, SQSTM1, CDKN1C, RASA1, ATF4, CTSE, COL1A1, UBE3B, PDGFD, RPL36, NNMT, SAT1, FN1, RETREG2, KLF6, LHFPL6, SGCB, CST1, C2CD5, PRAF2, ACTN1, WIPI1, CBX7, DDAH2, FLNB,
MAP1B, IGBP1, TPM1, PNMA1, COL4A1, TBL1X, NR3C1, ILK, VAT1, ARMCX6, HMG20B, RAPGEF2, YBX3, SEC14L1, TSC22D3, COL4A2, PIK3IP1, SERINC3, GABARAP, RUNX3, TMEM59, SPSB3, IL6ST, BLTP1, PHF1,
GDF15, FGG, STX1A, LETMD1, CDKN1B, HMOX1, TBC1D16, LPAR2, CIRBP, SIDT2, WDR13, HLA-E, ATP2B1, NCOR2, PLSCR3, COL5A1, ARHGEF2, DCLK1, CDC42BPB, JUND, DUSP10, COL1A2, SLC7A11, MAP4, TFF1,
CREBL2, GABARAPL1, APOBEC3G, FOXO4, EIF1B, DST, CLEC2B, RBPJ, DDB2, ALDH6A1, POSTN, SLC25A24, MTA1, MTHFD2, HDAC6, AHNAK, C1orf54, PDGFA, DYNLRB1, PDGFC, MEOX2, GRB10, ABHD4, GOLGB1, VWF,
POLD4, ASNS, MAN2A1, COL5A2

Down-regulated or lower (133):
- AEBP1 (AE binding protein 1)
- AKAP12 (A-kinase anchoring protein 12)
- ALDH1A1 (aldehyde dehydrogenase 1 family member A1)
- ALDH1A3 (aldehyde dehydrogenase 1 family member A3)
- ALDH5A1 (aldehyde dehydrogenase 5 family member A1)
- ASS1 (argininosuccinate synthase 1)
- ATAD2 (ATPase family AAA domain containing 2)
- ATP1B1 (ATPase Na+/K+ transporting subunit beta 1)
- AUTS2 (activator of transcription and developmental regulator AUTS2)
- BID (BH3 interacting domain death agonist)
- BOP1 (BOP1 ribosomal biogenesis factor)
- C1QBP (complement C1q binding protein)
- CADM1 (cell adhesion molecule 1)
- CCL2 (C-C motif chemokine ligand 2)
- CCT2 (chaperonin containing TCP1 subunit 2)
- CD320 (CD320 molecule)
- CDC45 (cell division cycle 45)
- CDC6 (cell division cycle 6)
- CHI3L1 (chitinase 3 like 1)
- CSE1L (chromosome segregation 1 like)
- CTPS1 (CTP synthase 1)
- CTSC (cathepsin C)
- CXCL1 (C-X-C motif chemokine ligand 1)
- DDX3Y (DEAD-box helicase 3 Y-linked)
- DSCC1 (DNA replication and sister chromatid cohesion 1)
- DTL (denticleless E3 ubiquitin protein ligase adapter)
- EIF4A1 (eukaryotic translation initiation factor 4A1)
- ENC1 (ectodermal-neural cortex 1)
- FABP1 (fatty acid binding protein 1)
- FABP5 (fatty acid binding protein 5)
- FANCI (FA complementation group I)
- FEN1 (flap structure-specific endonuclease 1)
- FERMT1 (FERM domain containing kindlin 1)
- FGFBP1 (fibroblast growth factor binding protein 1)
- G3BP1 (G3BP stress granule assembly factor 1)
- GALNT3 (polypeptide N-acetylgalactosaminyltransferase 3)
- GINS1 (GINS complex subunit 1)
- GINS2 (GINS complex subunit 2)
- GOT2 (glutamic-oxaloacetic transaminase 2)
- GPI (glucose-6-phosphate isomerase)
- GPRC5A (G protein-coupled receptor class C group 5 member A)
- H2BC8 (H2B clustered histone 8)
- HDDC2 (HD domain containing 2)
- HDHD5 (haloacid dehalogenase like hydrolase domain containing 5)
- HELLS (helicase, lymphoid specific)
- HGF (hepatocyte growth factor)
- HNRNPAB (heterogeneous nuclear ribonucleoprotein A/B)
- HPRT1 (hypoxanthine phosphoribosyltransferase 1)
- HSPA2 (heat shock protein family A (Hsp70) member 2)
- HSPE1 (heat shock protein family E (Hsp10) member 1)
- IDH2 (isocitrate dehydrogenase (NADP(+)) 2)
- IDH3A (isocitrate dehydrogenase (NAD(+)) 3 catalytic subunit alpha)
- IGFBP3 (insulin like growth factor binding protein 3)
- IGHM (immunoglobulin heavy constant mu)
- IGKC (immunoglobulin kappa constant)
- IGL (immunoglobulin lambda locus)
- IL13RA2 (interleukin 13 receptor subunit alpha 2)
- IL1RN (interleukin 1 receptor antagonist)
- IL33R (interleukin 33 receptor)
- KAZN (kazrin, periplakin interacting protein)
- KDM5D (lysine demethylase 5D)
- KLK10 (kallikrein related peptidase 10)
- KRT13 (keratin 13)
- KRT14 (keratin 14)
- KRT23 (keratin 23)
- KRT4 (keratin 4)
- KRT5 (keratin 5)
- LCN2 (lipocalin 2)
- LRP8 (LDL receptor related protein 8)
- LTF (lactotransferrin)
- MCM10 (minichromosome maintenance 10 replication initiation factor)
- MCM2 (minichromosome maintenance complex component 2)
- MCM3 (minichromosome maintenance complex component 3)
- MCM4 (minichromosome maintenance complex component 4)
- MCM5 (minichromosome maintenance complex component 5)
- MCM6 (minichromosome maintenance complex component 6)
- MCM7 (minichromosome maintenance complex component 7)
- ME2 (malic enzyme 2)
- MRPL12 (mitochondrial ribosomal protein L12)
- MRTO4 (MRT4 homolog, ribosome maturation factor)
- MYB (MYB proto-oncogene, transcription factor)
- NOLC1 (nucleolar and coiled-body phosphoprotein 1)
- NOP56 (NOP56 ribonucleoprotein)
- NR1H2 (nuclear receptor subfamily 1 group H member 2)
- NRIP1 (nuclear receptor interacting protein 1)
- PAICS (phosphoribosylaminoimidazole carboxylase and phosphoribosylaminoimidazolesuccinocarboxamide synthase)
- PCDH9 (protocadherin 9)
- PCNA (proliferating cell nuclear antigen)
- PDGFRA (platelet derived growth factor receptor alpha)
- PHKA1 (phosphorylase kinase regulatory subunit alpha 1)
- PHLDA1 (pleckstrin homology like domain family A member 1)
- PI3 (peptidase inhibitor 3)
- PKIA (cAMP-dependent protein kinase inhibitor alpha)
- PLA2G2A (phospholipase A2 group IIA)
- PNP (purine nucleoside phosphorylase)
- POLE2 (DNA polymerase epsilon 2, accessory subunit)
- PPIC (peptidylprolyl isomerase C)
- PRMT1 (protein arginine methyltransferase 1)
- PRPF4 (pre-mRNA splicing tri-snRNP complex factor PRPF4)
- PTGDS (prostaglandin D2 synthase)
- PTPRZ1 (protein tyrosine phosphatase receptor type Z1)
- RANBP1 (RAN binding protein 1)
- RFC2 (replication factor C subunit 2)
- RFC3 (replication factor C subunit 3)
- RGS2 (regulator of G protein signaling 2)
- RGS4 (regulator of G protein signaling 4)
- RIOX2 (ribosomal oxygenase 2)
- RPS4Y1 (ribosomal protein S4 Y-linked 1)
- RRM2 (ribonucleotide reductase regulatory subunit M2)
- S100A7 (S100 calcium binding protein A7)
- S100A8 (S100 calcium binding protein A8)
- S100A9 (S100 calcium binding protein A9)
- S100P (S100 calcium binding protein P)
- SCRG1 (stimulator of chondrogenesis 1)
- SERPINA3 (serpin family A member 3)
- SFRP1 (secreted frizzled related protein 1)
- SLC27A2 (solute carrier family 27 member 2)
- SLCO4A1 (solute carrier organic anion transporter family member 4A1)
- SNRNP25 (small nuclear ribonucleoprotein U11/U12 subunit 25)
- SRM (spermidine synthase)
- SRSF7 (serine and arginine rich splicing factor 7)
- TCL1A (TCL1 family AKT coactivator A)
- TCTN1 (tectonic family member 1)
- TFRC (transferrin receptor)
- TPD52L1 (TPD52 like 1)
- TRIP13 (thyroid hormone receptor interactor 13)
- TSPYL5 (TSPY like 5)
- TUBB4B (tubulin beta 4B class IVb)
- UCHL5 (ubiquitin C-terminal hydrolase L5)
- UGCG (UDP-glucose ceramide glucosyltransferase)
- UXS1 (UDP-glucuronate decarboxylase 1)
- VRK1 (VRK serine/threonine kinase 1)
- YWHAE (tyrosine 3-monooxygenase/tryptophan 5-monooxygenase activation protein epsilon)

Gene list: LJP009 HCC515 24H-GSK-1059615-10
